Gene list: PAK4 knockdown 96h MCF7
Species: Homo sapiens
Database: Enrichr library L1000 Kinase and GPCR Perturbations
Set type: genes differentially expressed after knockdown, knockout, mutation or overexpression of the named gene
Resource: https://clue.io/

Up-regulated or higher (300):
ABHD6, ABHD8, ADAM22, ADAM3A, ADAM7, ADAMTS20, ADRA1A, AIPL1, AMH, ANGEL2, ANP32CP, APBA3, ARHGEF4, ARID4B, ARMC8, ASIC3, ATP11B, B3GALT5, BBS10, BMP5, BRAP, C2orf42, CACNA1E, CAMSAP1, CAPN6,
CARF, CATSPERG, CBR4, CCDC121, CCDC25, CCNK, CDC14A, CDC42EP3, CDKL1, CDKL2, CEACAM21, CEP152, CEP41, CERNA1, CFAP43, CIRSR, CLPP, CNGA1, COL4A3, COL4A4, COX16, COX5B, CPEB3, CRB1, CRISP1,
CROCC, CUEDC2, DAO, DECR1, DNAJC16, DOP1B, DPP3, DRD3, EDDM3A, EGR1, EIF3E, ERP44, ESS2, EVI5, EXO5, FAM13C, FAM204A, FBXO11, FBXO41, FCGR1A, FHIP2B, FN3K, FOXD2, FOXN3-AS2, FSCN2,
GAB1, GARNL3, GJA5, GPATCH4, GPR132, GPR68, GPX5, GRM5, H1-5, H1-6, H2BC17, H3-4, H3C1, HBP1, HCG9, HCRTR2, HES2, HESX1, HOXB8, HOXD1, HOXD3, HR44, HS3ST3B1, IFIT5, IFNA2,
IFNA5, IGSF9B, IL12B, IL9R, IMPG1, INPP4A, INPP5B, ITSN1, ITSN2, JPH3, KCNA2, KCND1, KCNH6, KCNJ13, KCNJ3, KDM8, KERA, KIAA0408, KLHL35, KRT18, KRTAP1-3, KRTAP2-4, KRTAP9-9, L3MBTL1, LCOR,
LHCGR, LHX1, LIFR, LILRP2, LINC00472, LINC00588, LINC01587, LOC100093698, LOC100130354, LOC100130741, LOC100287483, LOC284244, LOC51145, LRCH1, LRRTM4, LSM14A, MAGEB4, MAGI2, MAMLD1, MAP3K12, ME2, MECP2, MED31, MTERF1, MTERF3,
MTNR1A, MTRF1L, MYO3A, MYOM1, MYT1, NAG18, NAT8B, NCR1, NENF, NIPAL3, NOX3, NPVF, NRIP1, NRXN2, NYX, OPA1, OPRM1, OR10H2, OR11A1, OR2J3, OR3A1, OR3A2, OR7A10, OR7A17, OR7E19P,
OXSR1, PACC1, PAPOLB, PAPOLG, PCNX2, PDE12, PDE4A, PDE6B, PDE7B, PIK3C3, PIK3R4, PITPNM3, PKD2L2, PKM, PLA2R1, PMCHL1, POMT1, PPEF2, PRO2012, PRORP, PRPS1L1, PSMD2, PTGER1, PTH, PTTG2,
RAB11FIP2, RAB33B, RAB40A, RABL3, RAN, RAPSN, RERE, RFPL3, RGS7, RIMS2, RMC1, RND2, RNF8, RPA4, RPL17, RPLP2, RPS28, RYR2, SCN5A, SEC14L3, SEC14L5, SEMA3D, SENP6, SH2D3C, SH3BP2,
SH3PXD2A, SIM1, SIRT4, SLC24A2, SLC2A4, SLC34A1, SLC36A1, SLC5A12, SMR3A, SORBS3, SOS2, SOX14, SPOCK3, SRR, SRY, ST7L, STARD8, STEEP1, STK38, SUPT7L, SUV39H2, SYF2, TBCD, TBX5, TCP10L,
TDRKH, THAP1, THAP3, THPO, TIGD6, TLE3, TLK1, TMOD2, TNFSF15, TNKS, TPSD1, TPT1, TRAPPC2, TRHR, TRIM62, TRPC4, TSR3, TTC22, TUBB1, TUBB7P, UBE2J1, UBQLN2, ULK4, UNC93A, URB1,
USH2A, VDAC1, VENTX, VENTXP1, VPS13B, WDR19, WNT2B, WSCD1, WSCD2, XIST, ZBTB3, ZBTB7A, ZNF154, ZNF214, ZNF225, ZNF234, ZNF271P, ZNF273, ZNF287, ZNF407, ZNF484, ZNF528, ZNF750, ZNF770, ZNF81

Down-regulated or lower (300):
AARS1, ACR, ACRV1, ACSM1, ACTG1, ADAM20, ADAM30, ADAMTS13, ADAMTS7, ADAMTSL2, ADCY10, ADCYAP1R1, ADH5, ADRB3, AFF4, AKAP4, AKT2, ALDOAP2, AMHR2, AOC4P, APBA1, APH1B, ARFGAP1, ARHGAP1, ARNT,
ART1, ASMT, ATAD3A, ATG10, ATG13, AVL9, AVPR2, BAIAP3, BMP8A, BTN2A3P, BZW1, C14ORF56, CARD14, CCDC57, CCDC70, CCDC9, CCIN, CCL16, CD5, CDK3, CDKL5, CHERP, CHRND, CHRNE, CNGB1,
CNTN2, COL19A1, CRACDL, CRCP, CRYBG2, CSNK1G1, CST8, CYREN, DCAKD, DDX4, DIAPH1, DKFZP434A062, DLGAP1, DNAAF8, DOCK5, DOLPP1, DPF1, DRC4, DRD5, DTX2P1-UPK3BP1-PMS2P11, E2F4, ECH1, EEF1A2, EEF1AKMT2, EFCAB11,
EIF4G2, ELP6, EMILIN2, F2RL3, FAM110D, FAM66D, FASTKD4, FBXW10B, FGF23, FOXP3, FRMD8, FSHR, FUT5, GABRR2, GAST, GCNT4, GGA3, GH2, GIPR, GK2, GLP1R, GNRH2, GNRHR, GOSR2, GPR50,
GRTP1, GSK3A, GSTZ1, GUCA1B, HAUS5, HCG4B, HFE, HGH1, HNF1A, HNF4A, HNRNPA1, HSD17B10, HTR5A, HTR6, HUWE1, IAPP, IGHG1, IL5RA, INE1, INO80D, INSRR, IQCK, ITCH, JPH2, KCNA4,
KCNC3, KCNK10, KIAA0087, KIR2DL1, KLF8, KLHL1, KRT37, KRT8, KRT83, KRTAP5-8, KRTAP5-9, KSR1, LGALS14, LHX5, LMTK2, LOC100130331, LOC399491, LOC400084, LOC646934, LOC80054, LRRC75B, LY6G6E, LYZL6, MAGEC2, MAP3K19,
MAPK11, MATN1, MAU2, MBD2, MDFI, METAP1, MFN1, MKRN2, MKRN7P, MLLT10, MRPS12, MRPS7, MRTFA, MT1X, MTHFR, MTMR8, MTNR1B, MUC8, MVK, NAA11, NAA80, NACA4P, NECTIN1, NEU2, NFIX,
NFKBIB, NFRKB, NME1, NME8, NOCT, NOS1, NR6A1, NUDT9, ODF1, OR12D3, OR52A1, OTUD7B, OVOL1, OVOL2, PAK4, PCDHGA1, PCDHGA9, PCDHGB6, PDGFB, PEX5, PHLDB1, PIGO, PIK3R2, PIP5K1A, PLAAT2,
POLDIP3, POLG, PPFIA2, PPP1CC, PPP4R2, PRAMEF12, PRKAB2, PRKACG, PRKAG1, PRR34, PSPN, PTPRS, QPCTL, QSER1, RAB8A, RBBP9, RBMS2, RBMXL2, RECQL5, REG1CP, RGSL1, RHBG, RHO, RNF121, RNF126P1,
RNF40, RORB, RPL12, RPL39, RPL7, RPS23, RPS27, RPS6, RPSA, RREB1, RSPH6A, SCNN1G, SDC1, SDHB, SH2B1, SHOX, SIX5, SLC12A4, SLC16A8, SLC22A14, SLC30A3, SLC30A5, SLC4A5, SLC5A5, SLC5A7,
SLC66A3, SMG5, SMG6, SMG7-AS1, SOX30, SP3P, SPACA1, SPTBN4, SRP72, SSTR1, SSX3, SSX5, ST14, TAS2R4, TBC1D29P, TBR1, TBX6, TDRD1, TEX13B, TEX28, TFAP4, TMED10, TMEM238L, TMPRSS5, TOX4,
TPSG1, TRMT61A, U2AF2, UBA52, UBE2S, UBOX5, UBQLN3, USP29, VAC14, VAV2, VN1R1, WWP2, XYLB, YIF1B, ZC3H7B, ZFP64, ZNF142, ZNF280B, ZNF335, ZNF384, ZNF408, ZNF460, ZNF696, ZNF710, ZNF821
